Organism: Homo sapiens
Source: Harmonizome dataset Tahoe Therapeutics Tahoe 100M Perturbation Atlas
Set type: drug perturbation
Association: gene-drug perturbation associations by differential expression of gene following drug perturbation
Measurement: gene expression by RNA-seq

Increased expression (100):
- IMMP2L (inner mitochondrial membrane peptidase subunit 2)
- GBE1 (1,4-alpha-glucan branching enzyme 1)
- PRELID2 (PRELI domain containing 2)
- FNDC3B (fibronectin type III domain containing 3B)
- HSP90AA1 (heat shock protein 90 alpha family class A member 1)
- DST (dystonin)
- SLC39A11 (solute carrier family 39 member 11)
- MACROD2 (mono-ADP ribosylhydrolase 2)
- SMYD3 (SET and MYND domain containing 3)
- LINGO2 (leucine rich repeat and Ig domain containing 2)
- RAD51B (RAD51 paralog B)
- WWOX (WW domain containing oxidoreductase)
- NBAS (NBAS subunit of NRZ tethering complex)
- FHIT (fragile histidine triad diadenosine triphosphatase)
- NAV2 (neuron navigator 2)
- KCNQ5 (potassium voltage-gated channel subfamily Q member 5)
- PLOD2 (procollagen-lysine,2-oxoglutarate 5-dioxygenase 2)
- CDH13 (cadherin 13)
- PNISR (PNN interacting serine and arginine rich protein)
- GPR137B (G protein-coupled receptor 137B)
- SPTBN1 (spectrin beta, non-erythrocytic 1)
- COA1 (cytochrome c oxidase assembly factor 1)
- CNIH3 (cornichon family AMPA receptor auxiliary protein 3)
- LRMDA (leucine rich melanocyte differentiation associated)
- YEATS2 (YEATS domain containing 2)
- FMN1 (formin 1)
- RNF24 (ring finger protein 24)
- OGT (O-linked N-acetylglucosamine (GlcNAc) transferase)
- STAT1 (signal transducer and activator of transcription 1)
- VGLL4 (vestigial like family member 4)
- MDGA2 (MAM domain containing glycosylphosphatidylinositol anchor 2)
- DCBLD2 (discoidin, CUB and LCCL domain containing 2)
- UACA (uveal autoantigen with coiled-coil domains and ankyrin repeats)
- SAMD4A (sterile alpha motif domain containing 4A)
- VPS13C (vacuolar protein sorting 13 homolog C)
- SMC4 (structural maintenance of chromosomes 4)
- ELF2 (E74 like ETS transcription factor 2)
- ATRX (ATRX chromatin remodeler)
- ASPH (aspartate beta-hydroxylase)
- GALNT18 (polypeptide N-acetylgalactosaminyltransferase 18)
- CNKSR3 (CNKSR family member 3)
- IGF1R (insulin like growth factor 1 receptor)
- VPS13A (vacuolar protein sorting 13 homolog A)
- SPRED1 (sprouty related EVH1 domain containing 1)
- DYNC1H1 (dynein cytoplasmic 1 heavy chain 1)
- MAP4 (microtubule associated protein 4)
- AGTPBP1 (ATP/GTP binding carboxypeptidase 1)
- AGAP1 (ArfGAP with GTPase domain, ankyrin repeat and PH domain 1)
- CLEC2D (C-type lectin domain family 2 member D)
- DPP6 (dipeptidyl peptidase like 6)
- PDCD6IP (programmed cell death 6 interacting protein)
- AKAP13 (A-kinase anchoring protein 13)
- LRRTM4 (leucine rich repeat transmembrane neuronal 4)
- EXT1 (exostosin glycosyltransferase 1)
- RBMS3 (RNA binding motif single stranded interacting protein 3)
- MTAP (methylthioadenosine phosphorylase)
- MAGI2 (membrane associated guanylate kinase, WW and PDZ domain containing 2)
- BCKDHB (branched chain keto acid dehydrogenase E1 subunit beta)
- XPO1 (exportin 1)
- PRRC2C (proline rich coiled-coil 2C)
- ALCAM (activated leukocyte cell adhesion molecule)
- DIP2C (DIP2 acetate--CoA ligase C (putative))
- PTPRM (protein tyrosine phosphatase receptor type M)
- CAMTA1 (calmodulin binding transcription activator 1)
- FOXP1 (forkhead box P1)
- ANGPTL4 (angiopoietin like 4)
- ANKRD36 (ankyrin repeat domain 36)
- ACBD6 (acyl-CoA binding domain containing 6)
- FBXL4 (F-box and leucine rich repeat protein 4)
- MELTF (melanotransferrin)
- LUC7L3 (LUC7 like 3 pre-mRNA splicing factor)
- FLNA (filamin A)
- PTPN12 (protein tyrosine phosphatase non-receptor type 12)
- DOT1L (DOT1 like histone lysine methyltransferase)
- PCLO (piccolo presynaptic cytomatrix protein)
- IFI16 (interferon gamma inducible protein 16)
- ITGB5 (integrin subunit beta 5)
- PSD3 (pleckstrin and Sec7 domain containing 3)
- VCL (vinculin)
- FYN (FYN proto-oncogene, Src family tyrosine kinase)
- TBL1XR1 (TBL1X/Y related 1)
- TRIO (trio Rho guanine nucleotide exchange factor)
- TRIM9 (tripartite motif containing 9)
- KPNB1 (karyopherin subunit beta 1)
- ASCC3 (activating signal cointegrator 1 complex subunit 3)
- SPIRE1 (spire type actin nucleation factor 1)
- YWHAG (tyrosine 3-monooxygenase/tryptophan 5-monooxygenase activation protein gamma)
- HNRNPU (heterogeneous nuclear ribonucleoprotein U)
- CRIM1 (cysteine rich transmembrane BMP regulator 1)
- TEAD1 (TEA domain transcription factor 1)
- CLIP4 (CAP-Gly domain containing linker protein family member 4)
- SREK1 (splicing regulatory glutamic acid and lysine rich protein 1)
- TENM3 (teneurin transmembrane protein 3)
- CEP250 (centrosomal protein 250)
- TUSC3 (tumor suppressor candidate 3)
- BBX (BBX high mobility group box domain containing)
- DLG1 (discs large MAGUK scaffold protein 1)
- KDM4C (lysine demethylase 4C)
- ATAD2 (ATPase family AAA domain containing 2)
- PRKCE (protein kinase C epsilon)

Decreased expression (100):
- FN1 (fibronectin 1)
- GAPDH (glyceraldehyde-3-phosphate dehydrogenase)
- VIM (vimentin)
- CXCL8 (C-X-C motif chemokine ligand 8)
- EIF1 (eukaryotic translation initiation factor 1)
- PABPC1 (poly(A) binding protein cytoplasmic 1)
- FTL (ferritin light chain)
- LOC112694756 (uncharaterized LOC112694756)
- VDAC1 (voltage dependent anion channel 1)
- PGK1 (phosphoglycerate kinase 1)
- NDRG1 (N-myc downstream regulated 1)
- PHLDA1 (pleckstrin homology like domain family A member 1)
- IGFBP3 (insulin like growth factor binding protein 3)
- ACTG1 (actin gamma 1)
- UBC (ubiquitin C)
- POTEF (POTE ankyrin domain family member F)
- PKM (pyruvate kinase M1/2)
- PMEL (premelanosome protein)
- LSAMP (limbic system associated membrane protein)
- MAP1LC3B (microtubule associated protein 1 light chain 3 beta)
- RAB7A (RAB7A, member RAS oncogene family)
- SQSTM1 (sequestosome 1)
- MT2A (metallothionein 2A)
- ST13 (ST13 Hsp70 interacting protein)
- TAX1BP1 (Tax1 binding protein 1)
- IER3 (immediate early response 3)
- CANX (calnexin)
- RHOA (ras homolog family member A)
- RPL35A (ribosomal protein L35a)
- CTNNA1 (catenin alpha 1)
- LDHA (lactate dehydrogenase A)
- TM4SF1 (transmembrane 4 L six family member 1)
- TMSB10 (thymosin beta 10)
- HMGA1 (high mobility group AT-hook 1)
- ARID4B (AT-rich interaction domain 4B)
- FBXO11 (F-box protein 11)
- TPI1 (triosephosphate isomerase 1)
- SERPINA3 (serpin family A member 3)
- RBPJ (recombination signal binding protein for immunoglobulin kappa J region)
- KDM5B (lysine demethylase 5B)
- ATP1A4 (ATPase Na+/K+ transporting subunit alpha 4)
- MT1X (metallothionein 1X)
- SPAG9 (sperm associated antigen 9)
- AKAP12 (A-kinase anchoring protein 12)
- RPS6 (ribosomal protein S6)
- ITGB3 (integrin subunit beta 3)
- ATP1B3 (ATPase Na+/K+ transporting subunit beta 3)
- EMP1 (epithelial membrane protein 1)
- ENO2 (enolase 2)
- CSDE1 (cold shock domain containing E1)
- IGF2BP2 (insulin like growth factor 2 mRNA binding protein 2)
- MARCKS (myristoylated alanine rich protein kinase C substrate)
- ZBTB38 (zinc finger and BTB domain containing 38)
- SERPINE2 (serpin family E member 2)
- NUCKS1 (nuclear casein kinase and cyclin dependent kinase substrate 1)
- ERO1A (endoplasmic reticulum oxidoreductase 1 alpha)
- SEC24A (SEC24 homolog A, COPII component)
- BZW2 (basic leucine zipper and W2 domains 2)
- AFF4 (ALF transcription elongation factor 4)
- EGR1 (early growth response 1)
- SPDYA (speedy/RINGO cell cycle regulator family member A)
- CADM1 (cell adhesion molecule 1)
- RPL8 (ribosomal protein L8)
- SREBF2 (sterol regulatory element binding transcription factor 2)
- HDLBP (high density lipoprotein binding protein)
- WASF2 (WASP family member 2)
- CD63 (CD63 molecule)
- EEF2 (eukaryotic translation elongation factor 2)
- AKT3 (AKT serine/threonine kinase 3)
- MORF4L2 (mortality factor 4 like 2)
- NAMPT (nicotinamide phosphoribosyltransferase)
- BHLHE40 (basic helix-loop-helix family member e40)
- APOD (apolipoprotein D)
- FRMD4A (FERM domain containing 4A)
- RPL19 (ribosomal protein L19)
- EIF4A2 (eukaryotic translation initiation factor 4A2)
- ARF1 (ARF GTPase 1)
- CTSD (cathepsin D)
- RACK1 (receptor for activated C kinase 1)
- CTNNB1 (catenin beta 1)
- COPB2 (coat protein complex I subunit beta 2)
- P4HB (prolyl 4-hydroxylase subunit beta)
- PIK3R3 (phosphoinositide-3-kinase regulatory subunit 3)
- SCD (stearoyl-CoA desaturase)
- SOX6 (SRY-box transcription factor 6)
- RPS4X (ribosomal protein S4 X-linked)
- HDAC8 (histone deacetylase 8)
- RPL32 (ribosomal protein L32)
- LGALS1 (galectin 1)
- LOC102724023 (glutamine amidotransferase class 1 domain containing 3B)
- SHISA5 (shisa family member 5)
- WDR45B (WD repeat domain 45B)
- GULP1 (GULP PTB domain containing engulfment adaptor 1)
- BTG1 (BTG anti-proliferation factor 1)
- ARHGEF11 (Rho guanine nucleotide exchange factor 11)
- COPA (coat protein complex I subunit alpha)
- CD59 (CD59 molecule (CD59 blood group))
- TMTC2 (transmembrane O-mannosyltransferase targeting cadherins 2)
- S100A10 (S100 calcium binding protein A10)
- GRIK5 (glutamate ionotropic receptor kainate type subunit 5)

Set: Ralimetinib dimesylate_SK-MEL-2
Ralimetinib dimesylate perturbation in SK-MEL-2 cell line (Tahoe Therapeutics)
